Gene set: CA-66-FY97_10uM
Species: Homo sapiens
Database: Harmonizome dataset NIBR DRUG-seq U2OS MoA Box Gene Expression Profiles
Description: Dose=10uM, N-[4-chloro-2-[5-[6-fluoro-2-imino-3-(1H-indol-4-ylmethyl)benzimidazol-1-yl]pyridin-2-yl]phenyl]acetamide (Novartis, 54766360)
Link: https://pubchem.ncbi.nlm.nih.gov/compound/54766360
Set type: drug perturbation
Association: gene-drug perturbation associations by differential expression of gene following drug perturbation
Measurement: gene expression by RNA-seq

Increased expression (226):
ITM2C, FTH1, FTL, NNMT, SQSTM1, MT2A, RPS2, RPL19, CD63, CTSL, BEST1, RPL13A, NPC2, GPX4, ATF4, FDPS, UPP1, MT1E, MRPL13, SERF2, LGALS3BP, RPL3, RPL29, GRINA, IL18,
RPL4, GRN, RACK1, RPS18, DHCR7, SH3D19, SFTPA2, NOP53, RPL15, FDFT1, BLVRB, NUPR1, RPS9, MS4A15, GDF15, VAT1, TRIB3, RPL37, SCD, CSTB, RPLP2, EIF4EBP1, S100A6, SMIM29, EIF1,
GABARAP, EEF1A1, RPL28, RPS19, TMEM147, RPL7A, TRAPPC6A, LARP6, SAT2, GLRX, ITGB5, AVPI1, CUTA, KIFC3, TMSB10, NT5DC4, HS1BP3, ZNF114, RPL26, MDK, BEX2, UBC, TGM2, CTSB, DDIT3,
ATP6V0E1, TPT1, EIF3F, PHLDA3, EGFL7, PFDN5, LAMTOR4, RNF145, FASN, RPL22, EEF1D, MANBAL, COPRS, RPL10A, MRNIP, EIF3L, ECI1, AKR1A1, AK5, VIM, VEGFB, HMOX1, LAMA1, QPRT, RPL12,
RPL23, PINK1, ETV4, FADS2, RPL31, GPNMB, CCNI, CTSD, RNF181, DBI, DMKN, HTR3A, DHCR24, RPL11, ATP6V0B, EXT1, IGFBP7, SLC25A6, HDAC5, PRDX5, MZT2A, LY6E, IFI30, RRAGC, EIF3K,
BAX, PMEPA1, FAU, SP140, RAB32, EEF1B2, PHC2, BLOC1S1, RPSA, TMEM219, RPS8, SSR3, MGST3, CASP4, RPL5, NEURL1, DPP7, TXNRD2, HEXA, CEBPB, SH2D5, CEBPD, SDC4, PHGDH, RPS4X,
MSMO1, RPL9, RPS24, SELENOP, ECH1, CDA, RPS3A, LMBR1, ITGA3, HSD17B14, UBXN1, TNFSF9, MVD, CYSTM1, LRRC75A, ACSS2, CDKN1C, SPG21, RPS25, GSTO1, ATP5MC2, TNFRSF12A, ALKBH7, UROD, SLC2A6,
RSL24D1, PCK2, OPTN, MYL12B, LTAP1, SUN3, RNASEK, SOD2, SIRT2, MZT2B, TOM1, SSC4D, TIMP1, YIF1A, ABTB1, ERP29, CCL3, PPIB, HPS1, DPM3, NME2, ACD, COX6A1, TRIML2, CLCN7,
IER2, WDR45, FKBP2, CD9, ZNF593, CLTA, LGALS3, OCIAD2, OSCAR, SURF1, AIG1, SLC67A1, RAB29, CTSA, PLCD3, RPS6, EPAS1, MFGE8, PSMB8, HRK, CD70, TPST1, S100A13, LETM2, UXT,
RPL41

Decreased expression (219):
JPT1 TUBB4B EDN2 RRM2 BIRC5 VPS72 CENPM TUBA1B UBE2C TFDP1 CDCA3 TUBB TACC3 CCT7 CSE1L PSMD2 CRABP2 TPM1 PRDX1 TOP2A POLR2E DHRS2 LOC112694756 DTYMK PDZD2
ATP5MC1 TAGLN CALM2 COX8A POLR2L CENPX XRCC6 HDGF COTL1 CALB2 THY1 POTEF NDUFAF8 PDLIM1 MYL6 MRPL14 TUBG1 SNRPA FUS PPM1G USP5 EIF5AL1 HNRNPD BOP1 RBM3
ATOX1 LSM7 KRT75 EEF1A2 MYBL2 LMNA GLS2 MAB21L4 KRT17 STMN1 MELK EIF6 HNRNPA2B1 TAGLN2 PRPF19 PGAM4 SAFB MXD3 AP2M1 CDCA8 TUBA3C HNRNPAB AP2S1 COL1A1 NAP1L4
KIF20A HSPB1 CAPNS1 ANAPC11 DEF8 PGK1 PKMYT1 CDKN3 KIF2C PRC1 KIF18B TK1 CPA4 CDC20 NES PFDN1 ACOT7 CCDC167 NOP56 POLA2 ENO1 APLP1 MRPL30 RUVBL1 KIF22
POLR3K EIF3C NME1 ASL NDUFB10 KIF5B TFRC CDCA5 CCND3 PSMC3 RAD9A MCM5 CCNB1 TROAP AURKA PSMD3 PSRC1 EIF3B PSMD8 ZWINT DENR NAA38 TBCB ECHS1 CRIP2
MARCKSL1 RANGAP1 HIRIP3 SUN2 MICOS10 CNN1 FOXO6 CENPF UQCC3 SAC3D1 LDHA NTHL1 CIRBP RBM14-RBM4 PIF1 ATP5MF NCAPH2 SLC12A7 FHOD1 MKI67 IPO4 PHF19 BUB1B PLK1 KCNJ3
DNAJC5 SPATA33 SLC25A10 CCNE1 UQCRC1 MCM7 HSP90AB1 PTMA BUD31 SNRNP70 ITGAE MRPS11 SPAG5 DNAJC9 SLC25A21 ARHGEF39 TCP11L1 CALR NEDD8 NUDT16L1 TEDC2 FSCN1 PRPF8 DNAJC8 MRPS7
LGALS1 SMTN ZCCHC17 TIMM8B SMG9 TRIM28 TUBB2B MEA1 PPP4C PDLIM7 DNMT1 FOXM1 SHCBP1 CNOT9 FKBP4 NDUFA11 THOP1 RANBP1 SNRPB ADRM1 DLGAP5 VCP ROMO1 SMARCB1 FOXS1
HSP90B1 TOMM40 NDUFA9 MCM3 ELAVL1 PARK7 SLC22A17 GPC1 SKA1 WDR18 PPP2R1A SDC1 DYNLL1 PMF1-BGLAP REXO2 KPNB1 CBX1 YWHAQ WNT11
